CPC020 PC3 24H-dibenzyline-10.0
Homo sapiens, Enrichr library LINCS L1000 Chem Pert

Set type: genes differentially expressed after treatment with a drug or compound
Resource: https://clue.io/

Up-regulated or higher (24):
SRPK3, POP5, LILRB3, ACKR4, ARMCX6, EPB41L1, PODXL, RFX1, PLOD2, SERPINB3, PLXDC1, SLC29A1, POLR3F, SRGN, SQLE, PLTP, PLXNB1, SLC30A10, SLC38A6, SLC38A7, ARID5B, PLSCR2, PLP1, NEU2

Down-regulated or lower (14):
ADAM17, ALDH7A1, ALOX5AP, CAMSAP2, CNMD, COPZ1, DTX2, FZD7, GTSE1, HNRNPH2, JADE2, LIN7A, NUP133, TIMM17B
